Organism: Homo sapiens
Source: Harmonizome dataset Carcinogenome Chemical Perturbation Carcinogenicity Signatures
Set type: small molecule perturbation
Association: gene-small molecule perturbation associations by differential expression of gene following small molecule perturbation
Measurement: gene expression by L1000 assay

Increased expression (7):
P4HTM, KLHL21, SNX11, RRS1, DPM2, USP7, UQCRH

Decreased expression (11):
- SNX7 (sorting nexin 7)
- CD24 (CD24 molecule)
- KIF16B (kinesin family member 16B)
- PCNA (proliferating cell nuclear antigen)
- CRKL (CRK like proto-oncogene, adaptor protein)
- CSRP2 (cysteine and glycine rich protein 2)
- CDS2 (CDP-diacylglycerol synthase 2)
- LOC124907782 (dual specificity protein phosphatase 22)
- MKKS (MKKS centrosomal shuttling protein)
- S100A8 (S100 calcium binding protein A8)
- PANK2 (pantothenate kinase 2)

Set: CRCGN015_MCF10A_48H:F14
benzoic acid, sodium 33.82 um perturbation at 48 h in MCF10A (Carcinogenome)
